# YES1 knockdown 96h HEPG2

Organism: Homo sapiens
Source: Enrichr library L1000 Kinase and GPCR Perturbations
Set type: genes differentially expressed after knockdown, knockout, mutation or overexpression of the named gene
Resource: https://clue.io/

Up-regulated or higher (300):
ABCC6, ACOX3, ADAM3A, ADAMTS13, ADCY2, ADGB, AFDN, AKR1C4, ALMS1, ALPP, ALX4, AMELX, ARHGEF6, ASMT, ATG7, ATN1, ATP1B4, ATXN7L3B, B3GALT1, BBOX1, BIRC7, BMAL2, BPESC1, BPNT1, BTF3P11,
BTN2A1, BTN2A3P, C19orf73, CACNA1E, CACNA2D1, CAPN11, CASP2, CBR1, CCDC144A, CD1D, CDY1, CFAP44, CFAP68, CFAP69, CHAT, CHD1L, CHRNB3, CHRNB4, CIB2, CLCA3P, CRACDL, CRYBA2, CYRIB, CZIB, DAP3,
DBF4B, DDR1-DT, DLG5, DLGAP2, DLST, DNAH9, DNAI1, DNAJC28, DOC2A, DOK2, E4F1, EBF2, EFCAB6, EFNA5, ELOA2, ELOVL4, FAM13C, FAM215A, FASTKD2, FAT2, FLT3, FN3K, FSTL4, FUT3, FZD9,
GDPD5, GFOD2, GGA1, GJA4, GLRA3, GNAT1, GNB1L, GNGT1, GPR63, GPX5, GRIK4, GRIP1, GRM1, GRM7, GTPBP10, H3C8, HCG9, HCN4, HCRTR1, HDLBP, HES2, HEXA-AS1, HIF3A, HMHB1, HNRNPA3P1,
HOXA7, HOXC8, HOXD3, HRH4, HS3ST3B1, HYAL4, HYDIN, IFNA16, IFNA2, IFNA21, IFNA5, IFNA8, IFT25, IFT70A, IGHMBP2, IKZF3, IL9R, INTS13, ISOC1, ITGB1, ITSN1, ITSN2, KCNA5, KCNE1, KCNH6,
KCNV2, KDM5A, KLHL12, KNTC1, LCOR, LGALS9, LILRP2, LIMK2, LINC00588, LLPH, LOC100127886, LOC100131298, LOC100131825, LOC100505960, LOC1720, LOC220077, LOC257152, LOC441204, LOC729164, LRRC59, LRRN2, LRRTM4, MAGIX, MAPK8IP1, MASP1,
MBL1P, MBTD1, MC2R, MED21, MED22, MEOX2, MFSD6, MGC13053, MKRN7P, MLLT1, MLLT10, MLNR, MORC1, MTCL2, MTMR7, MTSS2, MTUS2, MUSK, MYCNOS, NBN, NEU3, NEURL1, NEUROG2, NOL12, NPR3,
NR2E3, NRIP2, NRXN2, NTN1, NUP50, NXF2, NXPH4, OMP, OR10H1, OR7E19P, OR7E87P, OSGIN2, P2RX6, PAPOLB, PAPOLG, PARD6B, PBOV1, PCDHA2, PCDHA6, PCDHGA11, PDE12, PHF3, PHKG2, PITX3, PLCH1,
PLPPR3, POU1F1, POU3F3, POU4F3, PPIAL4A, PPP1CA, PPY2P, PRDM13, PURG, PWAR5, QTGAL, RAB11B, RAB30, RAB9BP1, RALGDS, RAP1A, RAPGEF3, RBM28, RBMY2FP, RCVRN, RFC1, RFPL1, RGS14, RGS6, RIPK1,
RPA4, RPGRIP1L, RPL7, RRP8, S1PR5, SCN11A, SCN2B, SENP7, SIK2, SKAP1, SLC15A1, SLC16A7, SLC2A11, SLC4A10, SLC7A10, SLC7A4, SLITRK3, SMAD9, SMARCA1, SPICE1, SPO11, SPTB, ST3GAL6, STAMBPL1, STK10,
SULT1E1, SUMO4, SYCE1L, SYNGR4, TAS2R8, TAS2R9, TBX1, TCP10L, TEF, TEX12, THAP9, TLL1, TLR2, TMEM134, TNFSF18, TNNI3K, TP53AIP1, TP53I11, TRAPPC2L, TRHR, TRIM23, TRIM46, TRMT44, TRPC5, TSBP1,
TTLL5, TTYH1, TUB, USH2A, VHL, WNT3, ZBTB33, ZCCHC4, ZFP2, ZFPL1, ZMAT5, ZNF197, ZNF214, ZNF274, ZNF343, ZNF355P, ZNF362, ZNF471, ZNF480, ZNF549, ZNF674, ZNF780B, ZNF80, ZNF81, ZSCAN2

Down-regulated or lower (300):
AARS1, ABCA7, ABCD4, ADAM19, ADAMTS2, AEN, AGFG2, AKAP4, AKAP7, ALKBH1, AMMECR1, AP2S1, ARHGAP24, ARHGEF2, ASB1, ASIC1, ASIC2, ATG4B, ATOSB, ATP6V0A2, AURKA, B4GALT1, BCAP29, BCKDHB, BCL9,
BIRC5, BLK, BLTP1, BORCS6, BORCS8, BPNT2, C13ORF41, C1QTNF3, C6orf120, CALCB, CAMK2N1, CASC3, CCHCR1, CCR6, CDK13, CEACAM6, CEBPB, CFTR, CHD4, CHIA, CHRNB1, CHRNB2, CHST11, CLCC1, CLPP,
CLSTN1, CLTB, CNIH1, COIL, COPB2, COPS7B, COX7B, CPN1, CRTC1, CRYGC, CYLC1, DCAF10, DCAKD, DDX47, DICER1, DUSP26, DYRK2, ECE2, EGFR, EGLN1, EIF5A, ELP3, ENTPD2, ERCC3, ERCC8,
ERP44, EXOSC7, F12, FASTK, FMO1, FPR1, FUT6, GCFC2, GCNT2, GDF15, GLG1, GMEB1, GNAS, GOLGA2P5, GOSR2, GPR135, GPRIN2, GPSM3, GSTT2, GYPB, H2AP, H2BC15, H3C1, H3C3, HAND2,
HDHD3, HERC3, HLA-DOA, HOXD9, HTR5A, IKBKE, IKZF4, IL36A, INPPL1, INTS15, IQSEC1, ITK, JADE2, JAK3, KCNC2, KCNH2, KIF1C, KRT18, KRT23, KSR1, LAIR2, LEPROTL1, LGALS1, LIMK1, LRCH4,
MAP1LC3C, MAP2K2, MAST2, MBL2, ME3, MED13L, MGAT5, MICU2, MNX1, MRM1, MS4A5, MSRB2, MT1X, MTMR4, MTNR1B, MUC3A, NAA80, NAGLU, NCLN, NISCH, NOL4, NT5C2, NUP188, NUP37, NXF1,
OTOR, OXA1L, OXT, P2RY1, PAX7, PCBD1, PCDHB11, PCNA, PEAK1, PER2, PHLDA1, PHOX2A, PKN2, PLA1A, PLPPR2, PMS2P1, POGLUT1, POLDIP3, POMGNT1, POMT1, POP1, PPFIA3, PPM1B, PPP2R3C, PRKAB1,
PRKCA, PRKD1, PROS1, PRPF38B, PTPRS, RAB22A, RABIF, RAP1B, RBP1, RCAN3, RECQL4, REV3L, REXO4, RMDN3, RNF13, RNF220, ROBO4, RORB, RPL11, RPL12, RPL13A, RPL15, RPL17, RPL19, RPL27,
RPL28, RPL29, RPL39, RPL7A, RPLP0, RPS10, RPS12, RPS13, RPS15A, RPS16, RPS19, RPS23, RPS27, RPS29, RPS4X, RPSA, RRP1B, RSAD1, SACK1E, SCN1B, SDC1, SDF2L1, SDHB, SEC13, SH3PXD2A,
SHPK, SIN3B, SIX3, SLC11A2, SLC1A1, SLC22A6, SLC25A16, SLC25A6, SLC27A5, SLC35F2, SLC38A12, SLC5A5, SLC9A5, SMARCC1, SMARCC2, SMG6, SMS, SNX11, SOS2, SPG21, SPP2, SPRY2, SRP54, SRSF10, SSTR5,
ST7, STAG2, STX16, SUPT20H, SVEP1, SVIL, SYNGR3, SYT2, TAFAZZIN, TBKBP1, TBXAS1, TCL6, TCP10L3, TEP1, TEX261, TFEB, TGM4, THOP1, TNFRSF21, TNFRSF8, TOR1A, TP53TG5, TPSG1, TRIB3, TRIM5,
TTC31, TUBA3D, TYW1, TYW2, UBE2D4, UNC13A, URM1, USP19, VAMP5, VAPB, VCX2, VOPP1, VSTM4, VSX1, VWA7, WWP2, XPOT, ZBP1, ZC3H13, ZNF106, ZNF174, ZNF282, ZNF45, ZPBP, ZSWIM8
